Organism: Homo sapiens
Source: Enrichr library LINCS L1000 Chem Pert
Set type: genes differentially expressed after treatment with a drug or compound
Resource: https://clue.io/

Up-regulated or higher (67):
DNAJC6, HHLA1, CLCN7, DSG2, ZNHIT2, ADCY2, NPR1, ZNF148, AAGAB, APOE, PPFIBP1, COPS7B, MYCBP, CLCNKB, TM4SF1, BTF3P11, FXYD5, ARHGAP28, NOTCH1, ECEL1, FOXG1, EAF2, TANC2, GTSE1, XK,
GAS8-AS1, CCDC81, KRT10, CRIPT, ZNF79, CBFA2T2, IGFBP1, SFN, ZNF512B, P2RY2, ATP2C1, ZNHIT6, PPP1R14B, COPS8, DHRS12, FAH, ENDOU, PVR, CDC14A, CDC45, PPP2R5D, PREPL, PTGDR, DDX49, CYP2E1,
NRP1, SLC29A1, PTPRC, YTHDF2, BTBD7, CNOT6, CDK10, UBQLN2, BTBD3, GFAP, TALDO1, ADGRE5, CAPG, PPIG, CARMIL1, GYS1, ZNF10

Down-regulated or lower (54):
- AAK1 (AP2 associated kinase 1)
- AKR1C1 (aldo-keto reductase family 1 member C1)
- AKR7A3 (aldo-keto reductase family 7 member A3)
- ALDH18A1 (aldehyde dehydrogenase 18 family member A1)
- APOBR (apolipoprotein B receptor)
- APOE (apolipoprotein E)
- ARNT2 (aryl hydrocarbon receptor nuclear translocator 2)
- ATXN7L1 (ataxin 7 like 1)
- CAPN1 (calpain 1)
- CASP10 (caspase 10)
- CASP6 (caspase 6)
- CDC42 (cell division cycle 42)
- CLOCK (clock circadian regulator)
- CNOT8 (CCR4-NOT transcription complex subunit 8)
- COX7A2 (cytochrome c oxidase subunit 7A2)
- CPSF6 (cleavage and polyadenylation specific factor 6)
- CPT1A (carnitine palmitoyltransferase 1A)
- CYTL1 (cytokine like 1)
- DNAH17 (dynein axonemal heavy chain 17)
- DPF2 (double PHD fingers 2)
- EID1 (EP300 interacting inhibitor of differentiation 1)
- FERMT2 (FERM domain containing kindlin 2)
- FHL1 (four and a half LIM domains 1)
- GABRA4 (gamma-aminobutyric acid type A receptor subunit alpha4)
- GLRA3 (glycine receptor alpha 3)
- HDAC6 (histone deacetylase 6)
- HFE (homeostatic iron regulator)
- HMBS (hydroxymethylbilane synthase)
- HSPH1 (heat shock protein family H (Hsp110) member 1)
- IFI44L (interferon induced protein 44 like)
- IGHM (immunoglobulin heavy constant mu)
- KCNF1 (potassium voltage-gated channel modifier subfamily F member 1)
- LYRM1 (LYR motif containing 1)
- MELK (maternal embryonic leucine zipper kinase)
- MOG (myelin oligodendrocyte glycoprotein)
- NCK2 (NCK adaptor protein 2)
- P2RY13 (purinergic receptor P2Y13)
- PEG3 (paternally expressed 3)
- PGRMC1 (progesterone receptor membrane component 1)
- PHGDH (phosphoglycerate dehydrogenase)
- PRR5 (proline rich 5)
- PYGL (glycogen phosphorylase L)
- RAB11B (RAB11B, member RAS oncogene family)
- RAB5C (RAB5C, member RAS oncogene family)
- RPIA (ribose 5-phosphate isomerase A)
- SEC61A2 (SEC61 translocon subunit alpha 2)
- SMYD3 (SET and MYND domain containing 3)
- SNHG20 (small nucleolar RNA host gene 20)
- SNTB2 (syntrophin beta 2)
- STAT5B (signal transducer and activator of transcription 5B)
- STX1A (syntaxin 1A)
- TFDP1 (transcription factor Dp-1)
- TMEM267 (transmembrane protein 267)
- UBE3C (ubiquitin protein ligase E3C)

Set: CPC006 NCIH596 6H-BRD-K31342827-12.12
